Organism: Homo sapiens
Source: Harmonizome dataset NIBR DRUG-seq U2OS MoA Box Gene Expression Profiles
Set type: drug perturbation
Association: gene-drug perturbation associations by differential expression of gene following drug perturbation
Measurement: gene expression by RNA-seq

Increased expression (2):
- NONO (non-POU domain containing octamer binding)
- NT5DC2 (5'-nucleotidase domain containing 2)

Gene list: BC-28-NG89_10uM
Dose=10uM, Insulin Sensitizers;PPARalpha Agonists;PPARgamma Agonists (Novartis)
